Gene list: GSE142210 11 V 10 PANOBINOSTAT HUMAN
Species: Homo sapiens
Database: Enrichr library RummaGEO DrugPerturbations 2025
Study: GSE142210
Set type: genes differentially expressed after treatment with a drug or compound
Resource: https://rummageo.com/

Up-regulated or higher (664):
PPP2R5A, ARMCX1, COCH, CCDC6, TSPAN15, RND3, FAM222B, NUP62CL, DHX32, MYEOV, GATA5, MAPRE3, E2F6, APTX, TYW5, NFIA, MTMR9, NT5E, OPRD1, ASB2, TACC2, KCNH4, HMOX1, PAF1, LSR,
IFNL3, HOXB3, CHAC1, TUBE1, TMEM184A, MTHFD1L, GPATCH2, PSMD11, DDAH2, PLD6, FGF11, F2RL1, INO80D, UBE2E2, SYP, CLASP1, ZNF277, SENP6, DUSP15, TRIM59, HABP4, ISL1, ZNF420, LDAF1, ZNF383,
ZNF416, ETV5, DDAH1, RAB3IP, HOXA1, POLR3C, HERC5, STK26, TCF7L1, DDX19B, DCTN4, MTRF1L, THBD, DUSP12, FRMD5, RNF19B, SLC35F3, ZFAND2A, MID2, DTNB, BTBD10, ECHDC3, TUBB2B, CENPVL3, OASL,
WEE1, TTC39A, EIF5, VWA1, HES2, C5orf63, ZCCHC7, DRC1, RDH13, PDLIM1, ASNS, RIPK2, MYO1B, ZNF805, SLAIN1, CCNJ, MAP1LC3B, SLC25A2, ZDHHC21, SYCP2, CDKN2C, SPINT2, MAFF, SARS2, HBEGF,
CFAP91, ZNF583, TFDP2, QNG1, FAF1, STX1A, HOXB9, IKZF5, PLBD1, SLC6A15, CHMP4C, GSPT1, SIRT2, KAT7, HOMER2, C1GALT1, CFAP20DC, ZNF26, SUPT7L, ZNF585A, QRSL1, PRKAA2, PHF1, BAIAP2L1, C3orf52,
STX7, DLK2, NOCT, RTKN2, KLF4, IMMT, SUSD3, IL11, YIPF6, SLC16A5, ZXDB, N4BP3, ERO1B, TENT5B, SLC29A2, EBF3, IFRD1, NCAPG, RMP64, ZNF222, KLHDC9, HMGA1, PRAME, MSL2, PPP3CB,
ZNF461, TSPYL1, CACNG6, TPRG1L, DUSP6, CRY1, CCDC91, RNF38, SPRED2, TCP11L1, FBXO17, RAB3D, LRIF1, MAP2K1, MYC, CCM2, KMT5B, ICAM1, CHMP2B, CPM, FAR2, ZNF239, SERPINE1, PPY, ZBTB10,
GABBR2, NFATC1, CHORDC1, ORC3, DNAJC2, HERPUD2, SFTPA2, RHBDD1, SOX21, TAF1B, SLC29A1, CPEB3, CRHBP, GAB3, TRIB3, ATF3, HEATR4, DLL4, KLF14, CSNK1G3, PXDC1, DDIT3, PDGFB, CYP17A1, PPP2R2C,
MYADM, CDX2, GJB3, ADPRH, PDIA5, RANBP9, FZD9, OVOL1, UBXN2A, TIMM23B, PCDHB16, WBP2, WWTR1, FAM219A, PALM3, BOK, HSD17B12, ARSI, SLC35F6, ZNHIT6, LOC102724023, EGR4, GBX2, CD40, LCK,
PSMC4, NFKBIB, WDR26, SPSB1, ZNF585B, PADI2, FAM241B, CATSPERG, CLVS2, ATOSB, RAD23B, CRABP2, PLEKHA1, NIPAL2, GLB1L2, VSIG2, CDIN1, EOMES, FOXL1, GRHL3, STX2, VRK2, LARP1B, ARAF, SULT4A1,
CCNYL1, TSSC4, ZNF10, GTF2H1, ZFAND4, GRPEL2, LUC7L2, GNPDA1, KLC3, SEMA4B, SMPD2, KCNK6, MAP10, ZNF527, CASP8, PRSS3, RIMKLA, TRAF3IP2, RAB21, ACVR1, UBE2R2, KCNG3, GDA, MED29, TMEM26,
PLEKHG2, MARK3, HAPSTR1, PCDHA11, NALF2, FIZ1, VSIG10L, P2RX5, TMEM156, MSRB3, MRPS5, PGF, LCLAT1, MAPK8, NCKAP1, CPNE8, ZNF780B, PPP2R2D, MMACHC, LGALS8, EPOP, MSL3B, NAP1L2, CDK8, GCFC2,
C1orf115, MEX3C, CEP57L1, PGAP2, IRAK2, RIOK3, OCLN, CYP1B1, HOXB6, GARS1, C10orf88, GADD45A, RNF10, FBXO2, APOOL, FBL, TIMM50, H2AJ, CSNK1A1, DDX43, TOX3, PPP3R1, RNF182, ZCCHC8, PDLIM4,
ATP1B1, GATA2, MYO7A, ERO1A, ZBED5, NCK2, ANGPTL4, CCL5, RASD1, UAP1, KPNA4, CA8, RORA, SCO2, FBXW4, BMP6, HSF2, MUC5B, CCIN, GPHN, SMAP1, ZNF326, GPIHBP1, FLVCR2, DERL3,
NOL4, LCN2, RNF34, RAB6A, ECEL1, ZNF569, USP14, INPP5A, F11R, CX3CL1, SKAP2, CLDN1, TRIM6-TRIM34, CHRNA4, PNMA6A, POC5, SLC6A8, MAPK8IP2, GLCCI1, SLC38A1, KLHL14, TRPV2, BARX1, NRIP3, CTBP2,
MUC3B, USP3, LRRC37B, LYL1, CKMT1A, ECD, ESRP2, KCNK5, EXO5, LHX3, HSPA1B, KCMF1, CFAP73, GPRC5A, BAG3, ZNF329, LMO1, GP6, LRRC57, SNIP1, NFKBIL1, LPIN3, GOLT1A, RAB39B, SUPV3L1,
FAM135A, PTK6, KMT5A, ZNF354A, SEMA3E, WASF1, CTSV, KRT8, KIAA0319, MAPK13, DRD1, CEBPG, RYR1, UPF3B, NR6A1, NLRP14, SPRY4, TSC22D2, RNF128, DYRK1B, PLS1, KRT19, SAP30BP, NHLRC1, HSPA4L,
KIF20B, SESN2, SOWAHC, IL18, OSBPL10, RBM11, SCNN1B, C6orf89, B3GNT5, CLDN4, LZTS1, STRN3, MTHFD2, TES, DIRAS1, TBC1D15, MAP7, ZNF214, KRT18, HOXB4, NUDT13, ZDHHC6, ASAH2B, TBC1D30, SRP68,
C2CD4B, STRBP, PTGDS, RAB10, CACNG7, ZNF780A, ETS2, RPP25, GATA4, EPHA3, NGEF, TRIB1, ARMCX3, ZNF860, TPSG1, CCL3, TC2N, RRAGC, CES1, ANXA7, SUDS3, ERRFI1, PLEKHF2, CHGA, TSPYL5,
FBXO27, CDV3, FAM174B, CACUL1, NTSR1, IER3, PPARG, MYEF2, DEDD2, PAWR, CDPF1, GRB7, ZNF146, HTR1D, ZMYM5, PITPNC1, ZNF140, NAA30, REPS1, CEP55, SLC41A2, TESK1, TBX18, DNAJA4, KHDRBS3,
CBLL1, HOXB5, NPAS2, P2RY1, KLF10, EPB41L4B, RHCG, PHF7, KLF11, TTC27, GATAD2B, YBX2, ZNF579, TMEM151A, HMGA2, RMND5B, DCUN1D3, TMEM41A, HS3ST6, HOXC12, ARL4C, HSPA1A, ZNF558, CDR2, MB21D2,
TRAPPC6B, DNAJB9, B3GNT7, SDR16C5, UPP1, GALC, B3GALNT1, MICB, DACT2, ANKRD42, IRS2, EMB, NUS1, FICD, BIRC7, ZXDA, LGALS7B, ZNF677, SLC35F2, CGREF1, CALCOCO2, DIO3, ZNF639, PRKAB1, MDM2,
PAQR5, EEIG1, MALL, TRIP4, PLTP, SNX10, CXADR, TSPYL2, ATG4A, DSC3, AGMAT, FYRD1, VAX1, AKIRIN1, RELA, PPP2R5E, BMERB1, VASP, TBC1D12, UBC, ZNF518B, GAREM2, PGAM5, GCNT4, GABARAPL1,
SPIRE1, NHSL1, DSCAML1, P4HA3, NME5, MXD1, KRR1, SLC45A1, ESPNL, ATF7IP2, ZC3H15, AGO3, FOXC2, GRB10, ETV4, LRRFIP2, ZUP1, ASRGL1, FAM241A, RNF146, SLC25A21, ZNF595, ZFP36, SLC9A7, KPNA5,
ZNF568, UIMC1, ANKRD33, B3GNT3, HEYL, RAB5A, PRXL2A, LAMP3, GCSAM, INTS13, ZNF195, RMND5A, ZNF875, GRHL1, MTO1, APOE, STX11, CNNM1, ZNF546, ASIC2, TSR2, SHTN1, IFIT2, SESN1, SOX17,
ARMC8, CKB, FA2H, SENP5, HAS3, HERPUD1, ZPR1, CCNK, PALD1, LIN28B, REXO2, ZNF597, TMEM268, TSPAN13, HUS1, FUT4, DUSP5, MDFI, SPATS2L, RHOU, NETO2, PGCKA1, RIBC2, IQCB1, ZSCAN21,
POLR1E, GID4, PTPN12, FBLL1, MCTP1, LIPH, PRKCZ, RSL1D1, ANKEF1, DLGAP3, TMEM185B, YARS1, ODF2L, EXOC8

Down-regulated or lower (995):
NKX3-1, NUDT6, SLC44A1, SCFD2, NR1H3, SSBP3, C1R, CCDC188, FRRS1, CHAF1B, SMARCD2, CTSF, PCDHB14, TLE4, ANGPTL2, RIMBP3B, CCNE2, MMP15, EXOSC9, P3H4, TSPAN7, USP46, VAMP5, ZNF502, OXCT1,
RNASET2, CARS2, PKNOX1, ADAM12, DIPK1A, IRX2, MTUS1, TEAD2, SFXN1, PRADC1, HNRNPR, DCBLD2, EPSTI1, PAPSS1, MECOM, EMP2, HERC3, ALDH3A1, HSD11B1, SRD5A1, SMAD9, POGLUT2, L3MBTL3, ITGBL1, OBSL1,
SDC2, MAPKAP1, MAN1C1, JCHAIN, LDB2, SERINC2, ADAMTSL1, GINS2, ENG, CD33, SULT1A1, IFI16, DKK2, GINS3, BACE1, SLCO2B1, TRO, SV2A, GPNMB, COL8A1, PAX3, UBA7, DGKG, MTAP, PINK1,
CXorf38, HADH, ZNF714, MAGEC2, HEPHL1, FKBP9, RARG, FOLR2, GPR161, INTS9, RFTN1, TMCO4, ETFB, VASN, SLC35B2, HLA-DMB, HLA-A, FGF14, SLC45A3, MAF, MMP12, SOWAHD, SLC16A7, EYA1, B3GAT3,
PRDX2, CCDC51, BDH1, OAS2, PPP3CA, HJURP, HLA-DOB, POLR3H, PSMB10, NEURL1B, ACAD10, GABRA3, VDR, TRIM31, N4BP2L1, SERPINA5, SLFN5, COL4A1, SPON2, CRTAP, DGLUCY, ADAMTS1, ARSL, PTGR1, GALNT5,
KIAA0930, MAML2, CPSF6, GRAMD2B, LHFPL6, EXT1, MPST, THRA, PRMT7, TENM3, PTPRN2, CERK, VAT1L, CRISPLD2, RHOBTB3, FAIM2, TLR4, CLEC11A, ATRIP, MMD, RBM47, DSCC1, MRAS, GM2A, GXYLT2,
SPARC, ITGAX, ZNF512, TMEM130, CFDP1, IGFBP4, SYNDIG1, GPR183, CBX2, TIMP4, WBP1, TWIST2, KANK1, CD1D, CCDC69, SLC22A17, CYTL1, AREG, HPSE, SUCLA2, PSG9, ASAH1, OLFM1, CFAP410, MSL3,
ERAP2, C1RL, HRCT1, SELENBP1, BICC1, SEMA3A, SORD, CFH, ATOH8, DPYD, C1QTNF1, PTGFR, PCOLCE, SIRPA, PCDHB16, DAAM2, GBP1, PDGFRL, TAGLN2, IL12RB1, HEXIM2, UXS1, ITGA4, ANKRD29, NASP,
SHQ1, FOXA1, TMOD2, FSTL1, MYD88, TMEM47, LEPROT, SECTM1, ADAMTS5, TCN2, PLA2G4C, P2RX7, TNFRSF11B, PDGFRB, TYRP1, SNAP29, TIMP2, PRICKLE2, PCCA, CDH2, ANGPT1, SHISAL1, ZNF488, C1QTNF6, DLL1,
C4orf33, EBF1, SMIM29, LPXN, SLC1A1, GNAZ, EGLN3, CPPED1, MGST1, MEIS3, BORA, PDGFD, BTN3A1, SELL, NREP, GBP2, GSDME, TXNIP, RTP4, CYP4V2, RPN2, UXT, CTSS, RAB13, TRIM22,
SCRN3, TRMU, SPATC1L, TPM1, RARRES2, LEPROTL1, CD24, ABCG2, KLF9, PIGU, MAP2K6, DPYSL3, IFI30, AMTN, C5, THNSL1, F3, EFS, STON1, UBE2L6, PLCB4, NKX6-1, CNTLN, CHRM2, PLCD1,
DRAM1, SEPTIN8, PXYLP1, EIF1AY, TEDC2, PARP9, ZFY, APLN, ALDH6A1, PDE4B, LARGE1, RCBTB2, HGSNAT, GATA6, APOLD1, EDIL3, LTC4S, ADRA1D, LTBR, LRATD1, MAFB, C1S, PRKCA, PRICKLE1, BMP4,
IL24, TUSC1, MOB3C, CABP4, AXIN2, FBXL7, PLAAT4, PRPS2, HERC6, FERMT1, THY1, CRISPLD1, ACSS2, IL7R, MAGEB6, C1orf74, NEO1, LYPD6B, GFOD1, CALD1, UROD, TIMP3, TKT, PLPPR4, MIEF2,
SP8, GNL3, PLPP3, CACNA2D3, CLEC3B, BTN3A3, GINS1, CDH6, XXYLT1, GLB1, BFSP1, BDNF, ARHGAP18, H3C7, PYROXD2, SLC22A4, IL7, GLI3, TINAGL1, ALDH3B1, FHOD1, TMEM229B, RAB7B, CTDSPL, SLC43A1,
ANXA1, LGALS9, MAGEH1, CYB561D1, EFEMP1, MCOLN2, SCML1, TFPI2, TTC14, GREB1, GLRB, IL34, LAPTM5, SERPINH1, FBLIM1, S1PR3, PTGFRN, RUNX2, SDHA, GLI1, PXMP4, ING4, PRKD2, ACSM5, ACKR3,
IL1B, ZSCAN18, UBE2G2, HLA-DRB3, SKA3, NR2F1, PALLD, RCC2, GMDS, EFCAB6, SLC16A6, CAV1, HLA-F, IFT46, PIMREG, TMEM9, WNT5B, CORO2A, CHPF, PDGFRA, IFT70A, AURKA, GNG4, GPR176, CLSTN2,
MANBA, ZNF415, SAMD9, AK5, PBK, CCND3, PPP2R2B, MSI2, RGS14, TLCD4, EPM2AIP1, SH2D4A, KCNS3, RHOBTB1, CCDC80, DUS2, CERS1, CXCL16, VCAM1, EPHX1, FAM13A, ENDOV, GNAI1, PSMB8, KDELR3,
ARHGAP28, CCDC28B, PPM1M, GSR, ABCD3, INTS10, MCM10, DHX35, DLGAP5, MTERF1, PCDHGA9, HMG20B, MPP2, GIMAP2, PPIF, TRIP6, CENPP, GLIPR2, BATF2, EMP1, ASH2L, CEP41, AK3, TFDP1, PCDH18,
CHMP7, ZNF549, ELOVL6, EYA4, SORT1, KCNE4, RAB27B, OSR1, PACRGL, PSRC1, COLEC12, SNX18, LYPD1, ALDH3A2, IKBKE, PLK1, LGALS3BP, SMAD6, PGM1, GNG11, REEP4, PXMP2, PLPP4, IGSF10, CTSH,
RCBTB1, TCAF1, TFAP2C, C14orf132, SLC16A4, SEPTIN3, CCDC89, DGKA, BIN3, TBX5, CARMIL1, R3HCC1, NECTIN3, OPN3, MMP19, RNF150, PAPSS2, KRT81, KRTAP1-5, FZD1, NRN1, STX10, IL2RB, SIX1, LOX,
FZD2, DLC1, LOXL1, CCDC25, MARCHF9, SCRN2, CA12, IRF1, SPANXA2, MCM3, PLA1A, SOX5, KCTD12, CPQ, GMPR, SLC37A2, XKR3, FBXO32, NMT2, RARB, STXBP4, NEIL3, PARVA, CDK15, PHETA2,
TMEM71, LY6E, CKAP4, THBS1, APOBEC3D, CCN4, AKR1B10, MMUT, ALCAM, TRIM35, OR2I1, PYGO1, COQ9, SEPSECS, HIBADH, SCD5, TSC22D1, TPST2, FAM111A, AKR1B15, ALG10B, DNAJC22, SACK1D, SLC2A1, EBF4,
SNAI2, GABRB3, DHFR, APOL3, KIT, GRAMD1C, MOCS1, HLA-DRB5, PNKD, P3H3, GPR137C, ADAMTS12, EML5, NAAA, P3H1, HLA-DMA, TMEM178B, SEL1L3, IQGAP2, SLC12A8, PGM2, CRLF1, CDCA3, WNT5A, DDR2,
ABHD12, PCBP3, TCF7L2, FMO4, FASTK, CCR1, AKAP6, THEM6, HEATR3, ARL15, ARPIN-AP3S2, OLIG2, DDX5, PCYOX1L, APOBEC3C, SLC2A3, FEN1, DUSP4, CMBL, SMIM10, CIRSR, PSMB9, IL27RA, TRIM38, F2RL2,
EVA1A, AMOT, RHOBTB2, USP18, PAQR8, TUBA4A, CHST8, CASD1, MATN2, RNF122, SPTA1, TIA1, FAM114A1, SCLY, HYAL2, AKR1C1, TTC8, PTPRG, TOE1, TWIST1, CPA4, HLA-DRB4, BACE2, FAM117A, INKA2,
GCAT, DKK3, TGIF2, RARRES1, TRPA1, DSE, TMEM168, DCAKD, ADAMTS9, BST2, STAP2, ZCCHC24, GFRA1, ECM1, PRKAR2B, MIPEP, RNF170, NRGN, LYRM9, TMPRSS4, SLC16A2, TPM4, TCF19, TBC1D2, RHBDL1,
RPGRIP1L, IGFBP7, WWOX, GPR37, STC1, GPR152, RMI2, MGLL, APOBEC3G, ADORA1, FZD7, TRIM16, IRF2, TRIOBP, UGT3A2, RASSF2, NNMT, RBMS3, ARMC9, TMTC1, SIL1, FLII, AKR1C2, GGT5, SUOX,
TRABD2A, TRIB2, ZNF395, ITFG1, DDO, CPOX, LRRC17, CPT1C, G0S2, ZNF132, BCKDHB, RGS1, OTULINL, C1orf21, CNN3, P4HA2, CD86, EEIG2, ALX4, PMP22, SCARA3, C3orf18, RAC2, ADM, TMEM38A,
KLHDC3, TSKU, CENPK, STRA6, B3GNT9, RNF145, KPNA2, HECW1, COG6, HMMR, SETDB2, IFI44, SLC25A23, CNTNAP3, GDF11, NQO1, RNF24, GPSM3, SLIT2, EVC2, FCGR2A, ULBP2, PAMR1, DDX47, SLC25A37,
CLMP, TUBB, PLK2, ILDR2, HNMT, CCNA2, PHGDH, AGPAT5, PITX1, DOK4, COG8, MACROH2A1, MYLK, CRELD2, PDE5A, CERCAM, PRR5L, JPH2, MARVELD1, COL6A3, UCHL1, LRIG1, ANXA8L1, TDO2, OSBPL3,
ASB9, RDH10, LYN, HMGCS1, PM20D1, CBX8, REEP1, IGFBP6, HMBS, FBLN7, SLC43A3, CXXC5, CYB5D2, XYLT2, GPX8, CTSO, FAM47E-STBD1, KYNU, DAB2, ACSL5, GYPC, RFLNB, ERLIN2, ACADSB, OLFML2B,
PFKFB4, IGFBP3, FBXO5, PTPRU, CADM1, PCDHB9, MBLAC2, PLSCR4, BARD1, GBP4, HOXA10, SCAI, LANCL1, CYB561A3, TMEM80, CREB3L1, ELL2, MAGED1, NAGLU, OSGEPL1, KRT80, PCYOX1, HSD3B7, RAB27A, TUB,
CAPSL, EFCC1, TENT5A, RHBDL3, TMPO, KIF20A, CCDC77, PRXL2B, AKR1B1, VIT, ARMCX2, DOCK11, CCDC33, TCIM, SCG2, PXK, INSIG1, BMP7, GALNT9, SGCE, TMEM52B, WDR37, CROT, MEGF9, NPTX1,
PBXIP1, TRIM4, HFE, ACVRL1, IRX1, RBBP9, GLIPR1, ELSPBP1, NIPAL3, RTL3, OXSM, TIGD2, PDK3, TAPBPL, CYP4F11, PSME3IP1, TRDN, ARHGAP22, PCNA, AHR, COLEC10, HOXA13, PRSS23, BECN1, H1-2,
CRMP1, SERPINE2, SLC16A9, TMT1A, UST, MMP2, CDH13, HSD17B2, ACSF2, SARAF, BRCC3, ASF1B, TSPAN2, PRRX1, SCARF2, PDZRN3, CYB5A, GPRC5B, MDFIC, CXCL12, SPTLC3, STING1, GTSE1, GMFG, ALPK1,
PNPO, PEG10, HDGF, AP1S1, BTN3A2, CACNB3, CNRIP1, PSG4, OAF, MEPE, DFFB, AMPH, EPHA4, KCTD4, PIP4K2B, CASP1, RABL2B, CDC42EP3, ASB5, KIF18A, HLA-B, LHX8, NRP1, SPOCK1, CNN2,
TGFBI, SUMF1, SMPD1, MARCKS, FAM111B, BEND5, LAYN, NKD1, PDPK1, HOXD13, FKBP7, MTURN, IL1RAP, SHMT1, PLEKHA4, EPB41L1, UQCC1, TBXAS1, SLC25A40, B4GAT1, SAMD9L, CYP27A1, RWDD2B, VASH2, CYBRD1,
ARSD, HLA-C, AGK, TK2, MAP3K7CL, LIMCH1, TMEM109, FAM120C, LPAR1, SNN, BIVM, DSEL, NINJ1, RASSF3, TNFRSF9, RFC3, IFI44L, EFEMP2, GAS2L1, LTK, ADAM22, USB1, RIN2, PADI3, NPPC,
MPPED2, FAM20C, CNPY4, CREG1, SPANXA1, SMARCD3, LACTB, TMEM132B, TSPAN32, FOXF1, CYP2U1, COPG2, CDC7, MLKL, BBS10, FAM32A, APOBEC3B, GAS6, NUDT18, SLC2A10, SULF2, CDKN2B, GSDMD, SRPX, FDFT1,
CATSPER1, LRRCC1, LEF1, NPRL2, TRHDE, SP100, LMNB1, FLT3LG, RNF138, ARHGAP9, CILK1, CD274, NAB2, LZTS2, CCDC3, STMN3, RCN3, APCDD1L, TRIM62, BAMBI
